Organism: Homo sapiens
Source: CM4AI KOLF21J CRISPRi Gene Perturbation Atlas, Harmonizome

Up-regulated genes (375):
ABCA3, ABCG2, ACKR4, ACOT6, ACOX2, ACVR1C, ADAM20, ADAMTS5, ADAMTS9, ADAMTSL2, ADPRHL1, AGBL1, AGBL2, AHNAK, AKAP3, ALPK2, ANO1, ANO9, APCDD1L, APOC1, ARF3, ARHGAP20, ARHGEF5, ARMC7, ARPIN,
ASAH2, ATP10D, ATP5F1E, ATXN2L, AZU1, B3GNT8, BDKRB2, BHLHE41, BHMT, BSND, BTN3A3, BTNL8, C10orf105, C1orf122, C2orf76, C2orf80, C3, C4orf33, C4orf36, C6orf52, C8orf48, C9orf43, CA10, CA3, CADM3,
CAMK1, CAPN5, CATSPERD, CBLN1, CCDC152, CCDC171, CCDC175, CCDC50, CCDC92, CCNB3, CCNP, CD164L2, CD200R1, CDKL4, CDKN2D, CELA2B, CER1, CFAP210, CFAP45, CFAP65, CFAP73, CHD1L, CHD2, CHD9NB, CHM,
CHRM2, CHRNA3, CHRND, CHRNE, CKMT1A, CLBA1, CLDN16, CLEC12A, CLPSL1, CLUL1, CNGB1, CNTNAP1, COL4A5, COL5A3, COL8A1, CPT1A, CPZ, CRIPTO3, CRYAB, CRYGS, CUBN, CXCR4, CYP3A43, DCTN2, DDX51,
DENND2D, DEPTOR, DGCR6, DHH, DMRTA1, DNAAF4, DNAH7, DPYD, DXO, ECSCR, EEA1, EFEMP2, ELMOD1, EMX1, ENTPD1, ENTPD2, F13A1, FA2H, FAM133A, FAM241A, FAM89A, FAS, FBP2, FERMT3, FHIP1B,
FHL2, FITM2, FOXI3, GABRB2, GAN, GARIN5A, GBA1, GBX2, GDAP1L1, GFOD2, GHRHR, GJA9, GJB3, GOLPH3L, GPR34, GRAMD2A, GRXCR2, H2AC4, H2BC13, HCFC2, HCRTR2, HES2, HEYL, HIVEP3, HPCA,
HSD17B11, HTR1A, IFI6, IFT81, IL23A, INPP5J, INSRR, INSYN2B, IRX3, ISOC2, ITPRIPL2, JOSD2, KBTBD3, KCNAB1, KCNC1, KCNH6, KCNK13, KLB, KREMEN2, LAP3, LCN2, LDB3, LDHAL6A, LHX8, LIME1,
LKAAEAR1, LMTK1, LPAR5, LRRC17, LSM6, MAFA, MAFB, MAGIX, MAPK15, MARCHF9, MAT1A, MCF2, MECP2, MEIOB, MFAP4, MMP10, MOK, MORN5, MPZ, MRPS24, MTCP1, MTHFSD, MUC19, MYCT1, MYL11,
MZB1, NACAD, NAPSA, NCAN, NDNF, NIPSNAP3B, NOS2, NOS3, NOTO, NPIPA2, NR4A2, NRSN1, OCM, OGA, OGN, OLFM3, OMG, OR52E5, OTOS, OTP, P2RX5, P2RX7, PABPC1L2B, PABPC4L, PANO1,
PARP9, PATL2, PCDH19, PCDHA2, PCDHB12, PCED1A, PCSK1, PGAM2, PHEX, PHF11, PHF12, PIDD1, PLA2G4A, PLAC1, PLN, PLXDC1, PLXNA4, PON1, POTEF, PPP1R14C, PPP1R3E, PPP1R42, PRDM13, PRNP, PROZ,
PRR18, PRTFDC1, PTGDS, QRICH2, RAB11A, RAB27B, RAB3A, RAB41, RAP1GAP, RASIP1, RBM11, RBM24, RBPJL, RDH5, REC114, RELL2, RFX8, RGS11, RIBC2, RIN1, RINL, RNASE4, RNF112, RNF128, RNF138,
RPRD1A, RUMY2, S1PR3, SAMSN1, SCD5, SCIMP, SCRG1, SERTAD4, SETD7, SHISAL1, SHLD3, SHOX, SLC15A1, SLC15A2, SLC17A3, SLC28A2, SLC2A8, SLC5A10, SLC7A9, SMG5, SMIM1, SMIM10L1, SMIM10L2A, SMPDL3A, SOD1,
SOX30, SP140L, SPAG1, SPATA17, SPATA18, SPATA21, SPDYE16, SPEF1, SPEG, SPHK1, SPINT4, SPMIP9, SPN, SPX, SRSF9, SSTR5, STAC2, STAT5A, STOML1, SULT1A2, SUSD5, SYCE3, TAMALIN, TAS2R30, TAS2R31,
TBC1D7-LOC100130357, TBX20, TCF7, TEPSIN, TM4SF20, TMA16, TMC3, TMEM204, TMPRSS11E, TMTC3, TNC, TNFRSF18, TRIM54, TRIM58, TTC21A, TTYH2, UAP1L1, UBFD1, UBXN10, UNC80, UPK3B, UPK3BL1, VAMP5, VPS37D, VWF,
WDR26, WDR4, WFDC1, XKR9, YIPF3, ZBTB18, ZC3HAV1L, ZDHHC1, ZMYND12, ZNF230, ZNF30, ZNF319, ZNF324, ZNF350, ZNF382, ZNF517, ZNF547, ZNF554, ZNF564, ZNF624, ZNF70, ZNF709, ZNF75A, ZNF835, ZNF853

Silenced gene: CENPN
